CPC017 HT29 6H-chlorpromazine-10.0
Homo sapiens, Enrichr library LINCS L1000 Chem Pert

Set type: genes differentially expressed after treatment with a drug or compound
Resource: https://clue.io/

Up-regulated or higher (28):
- ABL1 (ABL proto-oncogene 1, non-receptor tyrosine kinase)
- ACSF2 (acyl-CoA synthetase family member 2)
- ACTB (actin beta)
- ADH5 (alcohol dehydrogenase 5 (class III), chi polypeptide)
- AMZ2 (archaelysin family metallopeptidase 2)
- ARHGAP28 (Rho GTPase activating protein 28)
- BATF (basic leucine zipper ATF-like transcription factor)
- CACNB2 (calcium voltage-gated channel auxiliary subunit beta 2)
- CASP10 (caspase 10)
- CBFA2T2 (CBFA2/RUNX1 partner transcriptional co-repressor 2)
- CCT8L2 (chaperonin containing TCP1 subunit 8 like 2)
- CCZ1 (CCZ1 vacuolar protein trafficking and biogenesis associated)
- CD33 (CD33 molecule)
- CD6 (CD6 molecule)
- CDC25B (cell division cycle 25B)
- CHRDL1 (chordin like 1)
- CLPX (caseinolytic mitochondrial matrix peptidase chaperone subunit X)
- DLGAP1 (DLG associated protein 1)
- DLGAP4 (DLG associated protein 4)
- DSG2 (desmoglein 2)
- EP400 (E1A binding protein p400)
- GM2A (ganglioside GM2 activator)
- GYS1 (glycogen synthase 1)
- NAXD (NAD(P)HX dehydratase)
- NOTCH1 (notch receptor 1)
- PHGDH (phosphoglycerate dehydrogenase)
- SMC1A (structural maintenance of chromosomes 1A)
- YJU2 (YJU2 splicing factor homolog)

Down-regulated or lower (19):
- CATSPERZ (catsper channel auxiliary subunit zeta)
- EPS8 (EGFR pathway substrate 8, signaling adaptor)
- FAM120A (family with sequence similarity 120 member A)
- IPO7 (importin 7)
- ITGB3 (integrin subunit beta 3)
- KCNJ12 (potassium inwardly rectifying channel subfamily J member 12)
- KLHL26 (kelch like family member 26)
- L1CAM (L1 cell adhesion molecule)
- LHFPL6 (LHFPL tetraspan subfamily member 6)
- NPBWR2 (neuropeptides B and W receptor 2)
- NR2F6 (nuclear receptor subfamily 2 group F member 6)
- OR10J1 (olfactory receptor family 10 subfamily J member 1)
- PHC1 (polyhomeotic homolog 1)
- PMP22 (peripheral myelin protein 22)
- PMPCA (peptidase, mitochondrial processing subunit alpha)
- PNLIPRP2 (pancreatic lipase related protein 2 (gene/pseudogene))
- PPIA (peptidylprolyl isomerase A)
- RARB (retinoic acid receptor beta)
- ST3GAL6 (ST3 beta-galactoside alpha-2,3-sialyltransferase 6)
